Organism: Homo sapiens
Source: Harmonizome dataset Tahoe Therapeutics Tahoe 100M Perturbation Atlas
Set type: drug perturbation
Association: gene-drug perturbation associations by differential expression of gene following drug perturbation
Measurement: gene expression by RNA-seq

Increased expression (100):
- ITGB1 (integrin subunit beta 1)
- ERRFI1 (ERBB receptor feedback inhibitor 1)
- VIM (vimentin)
- HSP90AB1 (heat shock protein 90 alpha family class B member 1)
- DCBLD2 (discoidin, CUB and LCCL domain containing 2)
- ALDH1A1 (aldehyde dehydrogenase 1 family member A1)
- GAPDH (glyceraldehyde-3-phosphate dehydrogenase)
- AREG (amphiregulin)
- TXNRD1 (thioredoxin reductase 1)
- NPM1 (nucleophosmin 1)
- EEF2 (eukaryotic translation elongation factor 2)
- EGLN1 (egl-9 family hypoxia inducible factor 1)
- KDM3A (lysine demethylase 3A)
- NDUFV2 (NADH:ubiquinone oxidoreductase core subunit V2)
- TMEM41B (transmembrane protein 41B)
- VMP1 (vacuole membrane protein 1)
- MATR3 (matrin 3)
- MMP12 (matrix metallopeptidase 12)
- EEF1A1 (eukaryotic translation elongation factor 1 alpha 1)
- MED13L (mediator complex subunit 13L)
- ANXA1 (annexin A1)
- HSP90B1 (heat shock protein 90 beta family member 1)
- CCNL1 (cyclin L1)
- RTN4 (reticulon 4)
- KIF5B (kinesin family member 5B)
- TNPO1 (transportin 1)
- HNRNPU (heterogeneous nuclear ribonucleoprotein U)
- NEK7 (NIMA related kinase 7)
- STARD4 (StAR related lipid transfer domain containing 4)
- PABPC1 (poly(A) binding protein cytoplasmic 1)
- WDR43 (WD repeat domain 43)
- PDE4B (phosphodiesterase 4B)
- CHD1 (chromodomain helicase DNA binding protein 1)
- FXR1 (FMR1 autosomal homolog 1)
- EIF4B (eukaryotic translation initiation factor 4B)
- ZBTB20 (zinc finger and BTB domain containing 20)
- CPOX (coproporphyrinogen oxidase)
- PPP2R2A (protein phosphatase 2 regulatory subunit Balpha)
- THOC1 (THO complex subunit 1)
- XPO1 (exportin 1)
- RPL26 (ribosomal protein L26)
- PDIA6 (protein disulfide isomerase family A member 6)
- HNRNPA2B1 (heterogeneous nuclear ribonucleoprotein A2/B1)
- PCBP2 (poly(rC) binding protein 2)
- CXADR (CXADR cell adhesion molecule)
- IPO7 (importin 7)
- ATP11A (ATPase phospholipid transporting 11A)
- YBX1 (Y-box binding protein 1)
- YAP1 (Yes1 associated transcriptional regulator)
- CDK17 (cyclin dependent kinase 17)
- EIF1 (eukaryotic translation initiation factor 1)
- MDM2 (MDM2 proto-oncogene)
- HNRNPA1 (heterogeneous nuclear ribonucleoprotein A1)
- ADGRG6 (adhesion G protein-coupled receptor G6)
- RPS2 (ribosomal protein S2)
- MYL6 (myosin light chain 6)
- GABARAPL1 (GABA type A receptor associated protein like 1)
- RB1CC1 (RB1 inducible coiled-coil 1)
- ZNF292 (zinc finger protein 292)
- ZNF217 (zinc finger protein 217)
- ENO1 (enolase 1)
- EIF3A (eukaryotic translation initiation factor 3 subunit A)
- GASK1B (golgi associated kinase 1B)
- PNN (pinin, desmosome associated protein)
- PDGFC (platelet derived growth factor C)
- ARHGAP12 (Rho GTPase activating protein 12)
- RPL11 (ribosomal protein L11)
- HSPA9 (heat shock protein family A (Hsp70) member 9)
- ECT2 (epithelial cell transforming 2)
- YBX3 (Y-box binding protein 3)
- PDK4 (pyruvate dehydrogenase kinase 4)
- MARCHF6 (membrane associated ring-CH-type finger 6)
- TFG (trafficking from ER to golgi regulator)
- TPR (translocated promoter region, nuclear basket protein)
- CEP95 (centrosomal protein 95)
- NAMPT (nicotinamide phosphoribosyltransferase)
- ADAM17 (ADAM metallopeptidase domain 17)
- PUM2 (pumilio RNA binding family member 2)
- NUP58 (nucleoporin 58)
- SYNCRIP (synaptotagmin binding cytoplasmic RNA interacting protein)
- TBK1 (TANK binding kinase 1)
- PRRC2C (proline rich coiled-coil 2C)
- CLDND1 (claudin domain containing 1)
- BIRC2 (baculoviral IAP repeat containing 2)
- AXIN2 (axin 2)
- RACK1 (receptor for activated C kinase 1)
- CLTC (clathrin heavy chain)
- RPLP0 (ribosomal protein lateral stalk subunit P0)
- EIF4A2 (eukaryotic translation initiation factor 4A2)
- ELF2 (E74 like ETS transcription factor 2)
- PPP4R1 (protein phosphatase 4 regulatory subunit 1)
- TPM3 (tropomyosin 3)
- HLA-A (major histocompatibility complex, class I, A)
- EIF4G1 (eukaryotic translation initiation factor 4 gamma 1)
- LDHB (lactate dehydrogenase B)
- ADAM9 (ADAM metallopeptidase domain 9)
- RPS3 (ribosomal protein S3)
- SREK1 (splicing regulatory glutamic acid and lysine rich protein 1)
- MLLT10 (MLLT10 histone lysine methyltransferase DOT1L cofactor)
- RPS8 (ribosomal protein S8)

Decreased expression (100):
NLGN1, SEMA3A, HMGA2, EHBP1, SCD, INTS6, HERC4, PCDH7, ZNF804A, ADIPOR2, EIF4G3, MSRB3, RIMS2, RASAL2, NABP1, RBMS3, ZSWIM6, SLC7A11, RAB7A, EGR1, CSMD3, DPYD, PRIM2, CMIP, LPP,
LRRC23, L3MBTL4, RNF213, FSTL5, CDH12, ASXL2, CUX1, ACTG1, VTI1A, DTNA, CEP112, AHRR, TBCA, BPTF, PACS1, PITPNC1, GNB1, PCF11, ERBB4, ANKRD17, ETV6, PHACTR4, KSR2, PPP1R10, SPDYA,
SETX, SYT1, AEBP2, MAML3, DENND5A, SRGAP1, TIMP2, GPHN, BNC2, SLC9A1, MYOM1, VDAC1, DMXL1, NBEAL1, LOC102724023, SSH2, COL5A2, CLDN1, PBX3, DUSP16, EGFR, KDM4C, MYPN, ITSN1, MED12L,
CCSER1, CAMK2D, ERC1, NHSL1, ARHGEF10, MTHFD2L, UBAP2, DLC1, DIAPH2, R3HDM2, SIPA1L1, HSPH1, THADA, PIK3R3, AGAP1, PRH1, ZNF407, ARIH1, DNAJA1, SIPA1L3, AK1, MECOM, RFX3, LRMDA, TMEM108

Gene list: Finasteride_A-427
Finasteride perturbation in A-427 cell line (Tahoe Therapeutics)
